FER knockdown 96h HEPG2
Homo sapiens, Enrichr library L1000 Kinase and GPCR Perturbations

Set type: genes differentially expressed after knockdown, knockout, mutation or overexpression of the named gene
Resource: https://clue.io/

Up-regulated or higher (300):
A4GNT, ABCD1, ABCD4, ABHD6, ACSBG1, ADAM18, ADAM22, ADCY2, ADGRV1, ADH5, AKT2, ALPI, AMELY, ANKS1B, APBA1, ARHGAP26, ARHGAP28, ARHGAP5, ATP8B1, ATRX, ATXN8OS, AZIN1, BBS9, BCKDHB, BLZF1,
BMP10, BTBD8, C17orf75, C1orf159, C3orf36, CACNA1G, CASP10, CBR3, CDC37, CDH9, CDHR1, CDK20, CDK2AP2, CEBPA, CEBPG, CENPQ, CEP152, CEP57, CERNA1, CFAP46, CFAP74, CHAT, CHRM3, CNTN5, CST2,
CT62, CTIF, CXCR5, CYLC1, DAGLA, DBF4B, DCAKD, DDX4, DDX52, DGKB, DHX34, DIAPH2-AS1, DNAJC28, DOP1B, DRP2, DUSP22, EEF2KMT, EIF4E, ELAC1, ELP5, EMC1, EVI5, EXTL1, FAM131A, FAM174B,
FAM182B, FAM224A, FAM86C1P, FCAR, FFAR3, FGF16, FGF21, FHL5, FLJ11292, FMNL1, FOXJ3, FSHR, GABRA5, GADD45G, GAP43, GARNL3, GBX1, GCK, GINS4, GLRA1, GLRA3, GNL3L, GPR135, GRK4, GSG1,
GSTCD, GSTM4, GTPBP1, HAO1, HCN4, HHIPL2, HLA-F-AS1, HMGB3, HOXC11, HRH4, HSD3B1, ICAM5, IFNA17, IFNA21, IFT88, IMPG1, INHBE, INTS13, IZUMO4, KCNIP1, KCNV2, KIF25-AS1, KIR2DL4, KLHL28, KLHL35,
KRT12, KRT35, KRTAP2-4, L1CAM, L3MBTL1, LAS1L, LETM1, LIMK2, LOC100130331, LOC100130741, LOC100506571, LOC80054, LOC92249, LZTS1, MAP3K3, MAPK4, MC3R, MED9, MIP, MRPS18C, MTMR3, MYCBP, MYO1F, MYO9B, NADSYN1,
NCAPH2, NCKIPSD, NCR2, NEK11, NEU3, NF2, NIPSNAP1, NOVA1, NOX3, NPHP1, NPY2R, NR6A1, NTN3, NTRK3, NXF2, OCM2, OPRL1, OR1E1, OR2F2, P2RX2, P2RY4, PAPOLB, PAPPA2, PAX1, PDE11A,
PHACTR4, PID1, PIGN, PILRA, PITPNM3, PLCH1, PNLIPRP2, POU3F1, POU4F3, PPP1R15A, PPP1R3A, PPP1R9A, PPP4R4, PRAMEF10, PRDM14, PRM1, PRO2964, PRPF4, PSG2, PSKH1, PURG, RAB28, RAB4A, RAD52, RANGAP1,
RAPGEF4, RASSF4, RBFA, RFPL3S, RFX3, RGS9, RPGRIP1L, RPL10A, RPL7, RPL9, RPS28, RPS3A, RXRA, SCGN, SCN11A, SCN8A, SEC14L3, SH2B2, SIAH1, SLC12A4, SLC1A2, SLC22A14, SLC22A3, SLC25A3, SLC26A10P,
SLCO1B1, SLCO1C1, SMAD4, SMARCA2, SMIM8, SNAPC5, SOCS6, SOCS7, SPATA1, SPATA2, SPTBN4, SRD5A3, SREK1, SSH3, SSTR4, ST13, STRADA, SYF2, TACC2, TAPT1, TAS2R13, TAS2R9, TBC1D12, TBC1D22A, TBX4,
TCF25, THAP9, TIAM2, TMEM143, TMEM177, TMEM8B, TNFRSF4, TNNI3K, TOB2, TRAP1, TRAPPC6A, TRAV8-3, TRIM26, TRIM66, TRPC2, TRPC3, TRPV1, TSSC4, TUBA4B, TXLNG, UBC, UBE2K, UNG, USP21, USP27X,
VAV2, VGLL3, VPS53, WDR70, WNT16, XPNPEP3, YWHAH-AS1, ZBBX, ZC3H4, ZMYND10, ZNF180, ZNF214, ZNF254, ZNF322P1, ZNF343, ZNF355P, ZNF549, ZNF682, ZNF695, ZNF7, ZNF770, ZNF771, ZNF839, ZPR1P1, ZW10

Down-regulated or lower (300):
A4GALT, AARS1, ABCC10, ABI2, ABT1, ADAM19, ADGRL1, ADRA1A, AKAP6, ALKBH4, ANGEL2, ANK1, ANKRD26, APBA3, APOBEC2, ARHGEF10L, ASAP3, ATR, AVP, BFSP2, BPESC1, BRAF, BRD2, BRPF1, BTF3,
C1QL1, C2orf68, CABP2, CACNA1C, CALCA, CBFB, CBLL1, CCDC28B, CD27, CD79A, CD8A, CEACAM21, CEMP1, CERS2, CFAP70, CHST8, COPS5, COPS7B, CORO1C, CRHR2, CSTF1, CXCR3, CYP20A1, DAZAP2, DCUN1D2,
DHRS12, DHX38, DHX57, DNAJB12, DNAJC8, DOC2B, DRD4, DYNC1LI2, E2F6, EDRF1, EFEMP2, EIF1, ELK4, ENTPD2, EPCAM, EPS15L1, EXD3, EXOSC9, FAM182A, FASTKD2, FAT1, FECH, FHL3, FLJ11710, FN1,
FOXL1, FPR2, FRMD1, GABARAPL1, GALT, GATA1, GATA3, GDF3, GHSR, GIGYF2, GNAI3, GNG10, GOLIM4, GPR107, GTF3C3, GYPE, GZMH, GZMM, H4C1, HAUS7, HCG26, HIP1R, HIVEP3, HNRNPUL2, HOXB3,
HPRT1, HTR6, HYOU1, IARS2, IFNA5, IGF1R, IGH, IHH, IKZF3, IL24, IL2RB, IL3, IL33R, INKA2, INO80D, INSRR, ITFG1, JAK3, JPH2, KAT6A, KCNC3, KCNQ1DN, KCTD2, KIAA0040, KIDINS220,
KIF18A, KIF1C, KIF20B, KIF25, KIF2A, KIFBP, KMT5A, KSR1, LAMP2, LATS1, LAX1, LEF1, LINC00260, LOC100131532, LOC282997, LRP1, LTK, LUC7L2, LUC7L3, MADD, MAFK, MAGEB3, MAN1A2, MAP1B, MAP2K4,
MAPK1IP1L, MCFD2, MDFI, MDM4, MDN1, MECP2, MED20, MEGF6, MET, MFSD12, MGAT3, MGAT4A, MGC4859, MIIP, MNX1, MRM1, MRPL13, MRPL40, MRPS14, MRPS18A, MTHFD1, MTHFS, MTR, MXD3, NCLN,
NDRG3, NENF, NFIL3, NOL8, NOL9, NPHS2, NPPA, NUDT9, NXN, OGDHL, OGG1, OPRD1, OR10C1, OR3A2, OR5I1, OSBPL10, PBX2, PCCA, PCSK6, PHF20, PHKG2, PHTF2, PKNOX1, PKP1, PLAUR,
PLCG1, POLG, POLH, POLR2J2, POU6F1, PPP1R11, PRKCA, PRR14L, PSEN2, PSMB5, PSMD1, PTBP3, PTDSS2, PTPRS, R3HCC1, RASA3, RBM48, RENBP, RFC2, RNF111, RNLS, RPA2, RPL22, RPL23AP32, RPP30,
RRBP1, S100A13, SC5D, SCFD1, SCNN1G, SDC1, SEPTIN8, SETMAR, SGF29, SH3BGRL3, SHPK, SLC26A1, SLC35B1, SLC66A1, SMAD9, SMAGP, SNRNP35, SORBS2, SOX1, SRRM1, ST3GAL2, STK38, STX2, SUPT3H, SYDE1,
TACSTD2, TAOK2, TCF3, TCHH, TCP11L1, TERF1, TEX28, TIMP1, TMCC2, TMEM184C, TMEM222, TMEM248, TNFSF11, TP63, TRAF2, TRAPPC10, TRAPPC14, TRDN, TRIB1, TTC9, TUBD1, TUBGCP4, TUFM, TUT4, UAP1,
UBXN4, UCP3, UFD1, USP10, USP22, VILL, VPS16, VSTM4, WDR77, WNT8B, ZBED2, ZBTB22, ZDHHC18, ZIC4, ZNF133, ZNF157, ZNF160, ZNF280A, ZNF33B, ZNF385D, ZNF430, ZNF510, ZNF512B, ZNF783, ZNF821
